Organism: Homo sapiens
Source: Harmonizome dataset Tahoe Therapeutics Tahoe 100M Perturbation Atlas
Set type: drug perturbation
Association: gene-drug perturbation associations by differential expression of gene following drug perturbation
Measurement: gene expression by RNA-seq

Increased expression (100):
HSP90AA1, IGFBP5, ELOVL5, PTMA, GRB7, INPP4B, PBX1, HMGCS1, HNRNPU, RPL37A, DSTN, TCN1, MSI2, SHANK2, LASP1, ITCH, LUC7L3, ACACA, LRP1B, RPS12, SET, ACSS2, KAZN, HSP90AB1, ALCAM,
CTNNA1, HSPD1, DENND1A, DTNA, PMEPA1, POLD3, EHMT1, ATP9A, ASAP1, ZFP36L1, LARGE1, TOM1L1, MED13L, RBM39, UBAP2, GOLGB1, SAMD12, ARIH1, SYNE2, POTEF, INTS6, NCAM2, GSE1, NAALADL2, PATJ,
PGR, MYO10, TENM2, BRD2, BCAS3, RPS3, SMARCA4, ACTG1, RPS6KA5, RBM47, STXBP4, CELF1, PARD3, FXR1, AFF3, PHF14, CCNL1, KMT2C, ABCC3, YAP1, TBL1XR1, SLC24A3, FARP1, LRPPRC, ANKHD1,
SNX6, RPS16, SLC4A7, LOC102724023, DHRSX, TCEA2, KIF16B, SCFD1, GPC6, DNAH14, NKTR, MACF1, EFNA5, IMMP2L, BCAS1, GRHL2, SETX, CALM1, UGCG, DNAJC5, PDXDC1, ZNF638, SIPA1L3, RTN3, ANKRD17

Decreased expression (100):
- RPL23 (ribosomal protein L23)
- ASPH (aspartate beta-hydroxylase)
- NTN4 (netrin 4)
- FTH1 (ferritin heavy chain 1)
- FNDC3A (fibronectin type III domain containing 3A)
- VAV3 (vav guanine nucleotide exchange factor 3)
- MYOF (myoferlin)
- GAPDH (glyceraldehyde-3-phosphate dehydrogenase)
- OSMR (oncostatin M receptor)
- NCOA3 (nuclear receptor coactivator 3)
- HSPA5 (heat shock protein family A (Hsp70) member 5)
- PSMD3 (proteasome 26S subunit, non-ATPase 3)
- PGK1 (phosphoglycerate kinase 1)
- THSD4 (thrombospondin type 1 domain containing 4)
- PHLDB2 (pleckstrin homology like domain family B member 2)
- RPS6KA3 (ribosomal protein S6 kinase A3)
- CLTC (clathrin heavy chain)
- ITGA3 (integrin subunit alpha 3)
- VMP1 (vacuole membrane protein 1)
- RNF19A (ring finger protein 19A, RBR E3 ubiquitin protein ligase)
- ITGB6 (integrin subunit beta 6)
- SMYD3 (SET and MYND domain containing 3)
- AHR (aryl hydrocarbon receptor)
- LOC112694756 (uncharaterized LOC112694756)
- SERINC3 (serine incorporator 3)
- SEMA3C (semaphorin 3C)
- ZNF217 (zinc finger protein 217)
- ITGA2 (integrin subunit alpha 2)
- ATP2B1 (ATPase plasma membrane Ca2+ transporting 1)
- SGMS1 (sphingomyelin synthase 1)
- FAM13A (family with sequence similarity 13 member A)
- ZMYND8 (zinc finger MYND-type containing 8)
- RAB22A (RAB22A, member RAS oncogene family)
- S100A14 (S100 calcium binding protein A14)
- LDHA (lactate dehydrogenase A)
- EPAS1 (endothelial PAS domain protein 1)
- NPC1 (NPC intracellular cholesterol transporter 1)
- ADGRG6 (adhesion G protein-coupled receptor G6)
- TRPS1 (transcriptional repressor GATA binding 1)
- HIF1A (hypoxia inducible factor 1 subunit alpha)
- TMEM45B (transmembrane protein 45B)
- KIF5B (kinesin family member 5B)
- MBNL2 (muscleblind like splicing regulator 2)
- LMAN1 (lectin, mannose binding 1)
- MYL12B (myosin light chain 12B)
- TMC5 (transmembrane channel like 5)
- PPFIA1 (PPFI scaffold protein A1)
- TBC1D9 (TBC1 domain family member 9)
- GLCCI1 (glucocorticoid induced 1)
- SLC7A2 (solute carrier family 7 member 2)
- FGB (fibrinogen beta chain)
- KDM3A (lysine demethylase 3A)
- PRRC2C (proline rich coiled-coil 2C)
- ANKRD36C (ankyrin repeat domain 36C)
- SPTSSB (serine palmitoyltransferase small subunit B)
- ELL2 (elongation factor for RNA polymerase II 2)
- RAD21 (RAD21 cohesin complex component)
- CEMIP (cell migration inducing hyaluronidase 1)
- P4HA1 (prolyl 4-hydroxylase subunit alpha 1)
- WSB1 (WD repeat and SOCS box containing 1)
- ANXA2 (annexin A2)
- EGFR (epidermal growth factor receptor)
- RAB1B (RAB1B, member RAS oncogene family)
- WASL (WASP like actin nucleation promoting factor)
- SEMA4B (semaphorin 4B)
- APP (amyloid beta precursor protein)
- NFKB1 (nuclear factor kappa B subunit 1)
- DUSP4 (dual specificity phosphatase 4)
- CYP1B1 (cytochrome P450 family 1 subfamily B member 1)
- AREG (amphiregulin)
- LIMCH1 (LIM and calponin homology domains 1)
- PDIA4 (protein disulfide isomerase family A member 4)
- OGA (O-GlcNAcase)
- NAMPT (nicotinamide phosphoribosyltransferase)
- SDCBP (syndecan binding protein)
- RESF1 (retroelement silencing factor 1)
- TMEM123 (transmembrane protein 123)
- ARL6IP1 (ARL6 interacting reticulophagy regulator 1)
- CENPF (centromere protein F)
- NHS (NHS actin remodeling regulator)
- TMSB10 (thymosin beta 10)
- GULP1 (GULP PTB domain containing engulfment adaptor 1)
- STAU1 (staufen double-stranded RNA binding protein 1)
- RACK1 (receptor for activated C kinase 1)
- USP53 (ubiquitin specific peptidase 53)
- BZW1 (basic leucine zipper and W2 domains 1)
- ACTN1 (actinin alpha 1)
- TNFAIP8 (TNF alpha induced protein 8)
- HNRNPA2B1 (heterogeneous nuclear ribonucleoprotein A2/B1)
- ST3GAL1 (ST3 beta-galactoside alpha-2,3-sialyltransferase 1)
- PKM (pyruvate kinase M1/2)
- AHNAK (AHNAK nucleoprotein)
- H1-0 (H1.0 linker histone)
- SPTBN1 (spectrin beta, non-erythrocytic 1)
- TM9SF3 (transmembrane 9 superfamily member 3)
- ABHD17C (abhydrolase domain containing 17C, depalmitoylase)
- HSPA8 (heat shock protein family A (Hsp70) member 8)
- TENT5A (terminal nucleotidyltransferase 5A)
- TMEM165 (transmembrane protein 165)
- RPL19 (ribosomal protein L19)

Set: Entecavir (monohydrate)_BT-474
Entecavir (monohydrate) perturbation in BT-474 cell line (Tahoe Therapeutics)
